# Mitoxantrone (dihydrochloride)_LS 180

Organism: Homo sapiens
Source: Harmonizome dataset Tahoe Therapeutics Tahoe 100M Perturbation Atlas
Set type: drug perturbation
Association: gene-drug perturbation associations by differential expression of gene following drug perturbation
Measurement: gene expression by RNA-seq

Mitoxantrone (dihydrochloride) perturbation in LS 180 cell line (Tahoe Therapeutics)

Increased expression (100):
- SLC12A2 (solute carrier family 12 member 2)
- LMO7 (LIM domain 7)
- GMDS (GDP-mannose 4,6-dehydratase)
- FAT1 (FAT atypical cadherin 1)
- MYO1E (myosin IE)
- SPTBN1 (spectrin beta, non-erythrocytic 1)
- ASPH (aspartate beta-hydroxylase)
- CEMIP (cell migration inducing hyaluronidase 1)
- EXT1 (exostosin glycosyltransferase 1)
- PDLIM5 (PDZ and LIM domain 5)
- VCL (vinculin)
- HSP90AA1 (heat shock protein 90 alpha family class A member 1)
- EPS8 (EGFR pathway substrate 8, signaling adaptor)
- CD55 (CD55 molecule (Cromer blood group))
- NFAT5 (nuclear factor of activated T cells 5)
- SLC7A11 (solute carrier family 7 member 11)
- ANTXR2 (ANTXR cell adhesion molecule 2)
- ALCAM (activated leukocyte cell adhesion molecule)
- SLCO1B3 (solute carrier organic anion transporter family member 1B3)
- MACF1 (microtubule actin crosslinking factor 1)
- PPP3CA (protein phosphatase 3 catalytic subunit alpha)
- MBNL1 (muscleblind like splicing regulator 1)
- PARD3B (par-3 family cell polarity regulator beta)
- TNFRSF21 (TNF receptor superfamily member 21)
- SMYD3 (SET and MYND domain containing 3)
- ITPR2 (inositol 1,4,5-trisphosphate receptor type 2)
- LPP (LIM domain containing preferred translocation partner in lipoma)
- MED13 (mediator complex subunit 13)
- ATP1B1 (ATPase Na+/K+ transporting subunit beta 1)
- SMAD2 (SMAD family member 2)
- AKAP13 (A-kinase anchoring protein 13)
- MUC13 (mucin 13, cell surface associated)
- CD44 (CD44 molecule (IN blood group))
- CADPS (calcium dependent secretion activator)
- MYO5B (myosin VB)
- ARHGAP32 (Rho GTPase activating protein 32)
- VMP1 (vacuole membrane protein 1)
- CCSER1 (coiled-coil serine rich protein 1)
- GPHN (gephyrin)
- TRIM2 (tripartite motif containing 2)
- PDZD8 (PDZ domain containing 8)
- SLC38A2 (solute carrier family 38 member 2)
- GAREM1 (GRB2 associated regulator of MAPK1 subtype 1)
- LGR4 (leucine rich repeat containing G protein-coupled receptor 4)
- NAB1 (NGFI-A binding protein 1)
- NEBL (nebulette)
- CENPF (centromere protein F)
- NRXN3 (neurexin 3)
- ECT2 (epithelial cell transforming 2)
- PTPRK (protein tyrosine phosphatase receptor type K)
- ITPRID2 (ITPR interacting domain containing 2)
- PTBP3 (polypyrimidine tract binding protein 3)
- ITGA6 (integrin subunit alpha 6)
- ARHGAP26 (Rho GTPase activating protein 26)
- HIVEP2 (HIVEP zinc finger 2)
- PELI1 (pellino E3 ubiquitin protein ligase 1)
- MYH9 (myosin heavy chain 9)
- GRIN2B (glutamate ionotropic receptor NMDA type subunit 2B)
- FBXL17 (F-box and leucine rich repeat protein 17)
- SYNE2 (spectrin repeat containing nuclear envelope protein 2)
- KLF5 (KLF transcription factor 5)
- SAMD5 (sterile alpha motif domain containing 5)
- ANKRD17 (ankyrin repeat domain 17)
- ARHGAP21 (Rho GTPase activating protein 21)
- ATP2B1 (ATPase plasma membrane Ca2+ transporting 1)
- UBE2H (ubiquitin conjugating enzyme E2 H)
- PRELID2 (PRELI domain containing 2)
- FOXP1 (forkhead box P1)
- AFF1 (ALF transcription elongation factor 1)
- DIAPH2 (diaphanous related formin 2)
- TSC22D1 (TSC22 domain family member 1)
- ARHGEF12 (Rho guanine nucleotide exchange factor 12)
- CTBP2 (C-terminal binding protein 2)
- EEF1A1 (eukaryotic translation elongation factor 1 alpha 1)
- ZNF644 (zinc finger protein 644)
- LURAP1L (leucine rich adaptor protein 1 like)
- AGAP1 (ArfGAP with GTPase domain, ankyrin repeat and PH domain 1)
- CDC42BPA (CDC42 binding protein kinase alpha)
- ITGA2 (integrin subunit alpha 2)
- ERRFI1 (ERBB receptor feedback inhibitor 1)
- TGFBR3 (transforming growth factor beta receptor 3)
- FHIT (fragile histidine triad diadenosine triphosphatase)
- ARHGAP42 (Rho GTPase activating protein 42)
- AREG (amphiregulin)
- ROCK2 (Rho associated coiled-coil containing protein kinase 2)
- USP6NL (USP6 N-terminal like)
- SLC2A13 (solute carrier family 2 member 13)
- TBL1XR1 (TBL1X/Y related 1)
- PALLD (palladin, cytoskeletal associated protein)
- ATXN1 (ataxin 1)
- PRG2 (proteoglycan 2, pro eosinophil major basic protein)
- USP53 (ubiquitin specific peptidase 53)
- SMCHD1 (structural maintenance of chromosomes flexible hinge domain containing 1)
- EPB41L2 (erythrocyte membrane protein band 4.1 like 2)
- EIF4G3 (eukaryotic translation initiation factor 4 gamma 3)
- JMJD1C (jumonji domain containing 1C)
- WNK1 (WNK lysine deficient protein kinase 1)
- FAF1 (Fas associated factor 1)
- SLCO1B3-SLCO1B7 (SLCO1B3-SLCO1B7 readthrough)
- RAD51B (RAD51 paralog B)

Decreased expression (100):
- HSP90B1 (heat shock protein 90 beta family member 1)
- MDM2 (MDM2 proto-oncogene)
- TMSB10 (thymosin beta 10)
- NDRG1 (N-myc downstream regulated 1)
- HSPA5 (heat shock protein family A (Hsp70) member 5)
- S100A6 (S100 calcium binding protein A6)
- KRT8 (keratin 8)
- GAPDH (glyceraldehyde-3-phosphate dehydrogenase)
- RPS6 (ribosomal protein S6)
- TPT1 (tumor protein, translationally-controlled 1)
- MUC6 (mucin 6, oligomeric mucus/gel-forming (gene/pseudogene))
- NPSR1 (neuropeptide S receptor 1)
- ONECUT3 (one cut homeobox 3)
- RPS19 (ribosomal protein S19)
- GDF15 (growth differentiation factor 15)
- KRT19 (keratin 19)
- GCC2 (GRIP and coiled-coil domain containing 2)
- TNS4 (tensin 4)
- FLNB (filamin B)
- LOC112694756 (uncharaterized LOC112694756)
- RPL23 (ribosomal protein L23)
- MUC5AC (mucin 5AC, oligomeric mucus/gel-forming)
- ITGB4 (integrin subunit beta 4)
- PKM (pyruvate kinase M1/2)
- RBPJ (recombination signal binding protein for immunoglobulin kappa J region)
- CDPF1 (cysteine rich DPF motif domain containing 1)
- AGR2 (anterior gradient 2, protein disulphide isomerase family member)
- RPL35A (ribosomal protein L35a)
- AHNAK (AHNAK nucleoprotein)
- RPLP1 (ribosomal protein lateral stalk subunit P1)
- B2M (beta-2-microglobulin)
- ANXA2 (annexin A2)
- S100P (S100 calcium binding protein P)
- RPS8 (ribosomal protein S8)
- KRT18 (keratin 18)
- ASCC3 (activating signal cointegrator 1 complex subunit 3)
- CALR (calreticulin)
- GNAS (GNAS complex locus)
- RPS12 (ribosomal protein S12)
- RPS27 (ribosomal protein S27)
- ACTN4 (actinin alpha 4)
- FTH1 (ferritin heavy chain 1)
- LDHA (lactate dehydrogenase A)
- RPL9 (ribosomal protein L9)
- RPL26 (ribosomal protein L26)
- RPS27L (ribosomal protein S27 like)
- P4HA1 (prolyl 4-hydroxylase subunit alpha 1)
- COL17A1 (collagen type XVII alpha 1 chain)
- BACE2 (beta-secretase 2)
- POTEF (POTE ankyrin domain family member F)
- PDIA3 (protein disulfide isomerase family A member 3)
- MAML2 (mastermind like transcriptional coactivator 2)
- P4HB (prolyl 4-hydroxylase subunit beta)
- CALB1 (calbindin 1)
- WDR45B (WD repeat domain 45B)
- TBC1D22A (TBC1 domain family member 22A)
- KIAA1217 (KIAA1217)
- LMNA (lamin A/C)
- RPL34 (ribosomal protein L34)
- RPS24 (ribosomal protein S24)
- ESYT2 (extended synaptotagmin 2)
- SERPINE2 (serpin family E member 2)
- RPL37A (ribosomal protein L37a)
- IFI27 (interferon alpha inducible protein 27)
- DDB2 (damage specific DNA binding protein 2)
- BTG1 (BTG anti-proliferation factor 1)
- HSPG2 (heparan sulfate proteoglycan 2)
- RPL31 (ribosomal protein L31)
- EPHA2 (EPH receptor A2)
- SLC2A1 (solute carrier family 2 member 1)
- RPL36 (ribosomal protein L36)
- MUC17 (mucin 17, cell surface associated)
- FAM13A (family with sequence similarity 13 member A)
- RPS11 (ribosomal protein S11)
- PSTPIP2 (proline-serine-threonine phosphatase interacting protein 2)
- XPC (XPC complex subunit, DNA damage recognition and repair factor)
- S100A10 (S100 calcium binding protein A10)
- MT2A (metallothionein 2A)
- UQCRB (ubiquinol-cytochrome c reductase binding protein)
- PDIA4 (protein disulfide isomerase family A member 4)
- PERP (p53 apoptosis effector related to PMP22)
- PNISR (PNN interacting serine and arginine rich protein)
- MON2 (MON2 regulator of endosome-to-Golgi trafficking)
- ASTN2 (astrotactin 2)
- RPS29 (ribosomal protein S29)
- KDM4B (lysine demethylase 4B)
- RPL38 (ribosomal protein L38)
- SEMA4B (semaphorin 4B)
- SULF2 (sulfatase 2)
- FTL (ferritin light chain)
- RPS23 (ribosomal protein S23)
- RPS13 (ribosomal protein S13)
- CCND1 (cyclin D1)
- RPL8 (ribosomal protein L8)
- PTMA (prothymosin alpha)
- GADD45A (growth arrest and DNA damage inducible alpha)
- POLR2A (RNA polymerase II subunit A)
- RREB1 (ras responsive element binding protein 1)
- H1-0 (H1.0 linker histone)
- ATP5F1B (ATP synthase F1 subunit beta)
